Gene set: Dimethyl fumarate_NCI-H23
Species: Homo sapiens
Database: Harmonizome dataset Tahoe Therapeutics Tahoe 100M Perturbation Atlas
Description: Dimethyl fumarate perturbation in NCI-H23 cell line (Tahoe Therapeutics)
Set type: drug perturbation
Association: gene-drug perturbation associations by differential expression of gene following drug perturbation
Measurement: gene expression by RNA-seq

Increased expression (100):
HSP90AB1, GAPDH, EEF2, POLR2A, RAD51B, PABPC1, ENO1, TPM3, HSP90B1, ERRFI1, KDM2A, CSDE1, TXNRD1, PGK1, SNRNP200, EEF1A1, HSPA8, ZCCHC7, BBX, UBE2H, TRIO, TOP2A, TLN1, MCL1, PCBP2,
KTN1, HSP90AA1, IMMP2L, ANKRD36, PRKDC, NUFIP2, BNIP3L, BRD2, KMT2C, PHIP, RBM39, AGAP1, OGA, PRRC2A, SYNE2, RTN4, SMC4, DYNC1H1, NOTCH2, PRELID2, ERC1, XPO1, RPL3, ADAR, WNK1,
EIF4B, GOLGA4, POTEF, COPA, MARCHF4, UBA6, SRRM2, NUP58, NCAPD2, CAMTA1, RLF, TMEM165, HSPD1, ACTR2, CEP192, MYH9, SBF2, SLC2A3, AKAP9, SF3B1, POLR2B, PKM, LDHA, CRIM1, ZNF638,
PCM1, MKI67, ARHGEF11, RICTOR, HNRNPA1, ANO6, YWHAZ, HSPA9, SHC1, IGF2BP3, ZNF292, RSF1, BAZ2A, ATXN2, TMBIM6, RBM33, RLIM, MSH6, PRPF8, RERE, BCLAF1, ERO1A, PCNX1, KIF5B, ESYT2

Decreased expression (100):
- AKAP12 (A-kinase anchoring protein 12)
- TFPI2 (tissue factor pathway inhibitor 2)
- OSMR (oncostatin M receptor)
- HERC4 (HECT and RLD domain containing E3 ubiquitin protein ligase 4)
- TMSB10 (thymosin beta 10)
- HMGA2 (high mobility group AT-hook 2)
- EIF4G3 (eukaryotic translation initiation factor 4 gamma 3)
- PHLDB2 (pleckstrin homology like domain family B member 2)
- RPL35A (ribosomal protein L35a)
- VCL (vinculin)
- PARP14 (poly(ADP-ribose) polymerase family member 14)
- RPS3 (ribosomal protein S3)
- WNT2B (Wnt family member 2B)
- CDK17 (cyclin dependent kinase 17)
- ITPR2 (inositol 1,4,5-trisphosphate receptor type 2)
- RIMS2 (regulating synaptic membrane exocytosis 2)
- TPT1 (tumor protein, translationally-controlled 1)
- MTHFD1L (methylenetetrahydrofolate dehydrogenase (NADP+ dependent) 1 like)
- RPS8 (ribosomal protein S8)
- IFI6 (interferon alpha inducible protein 6)
- SMURF2 (SMAD specific E3 ubiquitin protein ligase 2)
- PRH1 (proline rich protein HaeIII subfamily 1)
- MT2A (metallothionein 2A)
- RPL23 (ribosomal protein L23)
- PITPNC1 (phosphatidylinositol transfer protein cytoplasmic 1)
- ARPC2 (actin related protein 2/3 complex subunit 2)
- IER3 (immediate early response 3)
- GNB1 (G protein subunit beta 1)
- SLC4A7 (solute carrier family 4 member 7)
- RPL12 (ribosomal protein L12)
- INTS6 (integrator complex subunit 6)
- RPS15 (ribosomal protein S15)
- EXT1 (exostosin glycosyltransferase 1)
- DNAH14 (dynein axonemal heavy chain 14)
- PDLIM5 (PDZ and LIM domain 5)
- THSD4 (thrombospondin type 1 domain containing 4)
- RPS24 (ribosomal protein S24)
- TRIM56 (tripartite motif containing 56)
- RPL38 (ribosomal protein L38)
- RPL26 (ribosomal protein L26)
- PDE10A (phosphodiesterase 10A)
- HLA-B (major histocompatibility complex, class I, B)
- RPL36A (ribosomal protein L36a)
- RPS29 (ribosomal protein S29)
- ELL2 (elongation factor for RNA polymerase II 2)
- PLSCR1 (phospholipid scramblase 1)
- IFIH1 (interferon induced with helicase C domain 1)
- RIGI (RNA sensor RIG-I)
- SCD (stearoyl-CoA desaturase)
- AEBP2 (AE binding protein 2)
- RPS27 (ribosomal protein S27)
- TFPI (tissue factor pathway inhibitor)
- STAT1 (signal transducer and activator of transcription 1)
- MAP3K20 (mitogen-activated protein kinase kinase kinase 20)
- RPL34 (ribosomal protein L34)
- S100A11 (S100 calcium binding protein A11)
- CSGALNACT1 (chondroitin sulfate N-acetylgalactosaminyltransferase 1)
- AFF3 (ALF transcription elongation factor 3)
- RAB7A (RAB7A, member RAS oncogene family)
- RPL31 (ribosomal protein L31)
- RPL32 (ribosomal protein L32)
- RPS19 (ribosomal protein S19)
- RPS27A (ribosomal protein S27a)
- DOCK1 (dedicator of cytokinesis 1)
- STC1 (stanniocalcin 1)
- DHFR (dihydrofolate reductase)
- RPS21 (ribosomal protein S21)
- GSTP1 (glutathione S-transferase pi 1)
- RPLP1 (ribosomal protein lateral stalk subunit P1)
- RPLP2 (ribosomal protein lateral stalk subunit P2)
- CAP1 (cyclase associated actin cytoskeleton regulatory protein 1)
- RPS23 (ribosomal protein S23)
- HNRNPH1 (heterogeneous nuclear ribonucleoprotein H1)
- PHF14 (PHD finger protein 14)
- NCOA7 (nuclear receptor coactivator 7)
- SETX (senataxin)
- DNAJA1 (DnaJ heat shock protein family (Hsp40) member A1)
- PSMA7 (proteasome 20S subunit alpha 7)
- ITGA2 (integrin subunit alpha 2)
- PTMA (prothymosin alpha)
- ITGB1 (integrin subunit beta 1)
- RPL6 (ribosomal protein L6)
- RPS25 (ribosomal protein S25)
- TAS2R14 (taste 2 receptor member 14)
- KLF7 (KLF transcription factor 7)
- PTPRN2 (protein tyrosine phosphatase receptor type N2)
- TFCP2 (transcription factor CP2)
- SEMA3C (semaphorin 3C)
- RPL9 (ribosomal protein L9)
- CRK (CRK proto-oncogene, adaptor protein)
- LOC102724023 (glutamine amidotransferase class 1 domain containing 3B)
- PNPT1 (polyribonucleotide nucleotidyltransferase 1)
- NFE2L2 (NFE2 like bZIP transcription factor 2)
- COXFA4L3 (cytochrome c oxidase associated subunit FA4L3)
- EIF3J (eukaryotic translation initiation factor 3 subunit J)
- ARMH4 (armadillo like helical domain containing 4)
- RYR3 (ryanodine receptor 3)
- TM4SF1 (transmembrane 4 L six family member 1)
- BICD1 (BICD cargo adaptor 1)
- CAVIN1 (caveolae associated protein 1)
